docosahexaenoic acid ethyl ester-881
Homo sapiens, Harmonizome dataset CMAP Signatures of Differentially Expressed Genes for Small Molecules

Set type: small molecule perturbation
Association: gene-small molecule associations by differential expression of gene following small molecule perturbation
Measurement: gene expression by microarray

Increased expression (98):
AASS ABCB6 ADRA1A AKAP13 AKR1C1 AKR1C2 AKR1C3 AP5Z1 APOM BTN3A3 C1orf159 CD8A CEACAM7 CHAC1 CLDN1 CTSZ CXCL8 CYP1A1 CYP1B1 CYP4F11 DDIT3 DDIT4 DNAAF11 DNAJB4 ERC2-IT1
ERP44 FADS3 FAM120C FAM186A FLJ11292 FLRT3 FLT3LG FZR1 GADD45A GCLM GLP1R GLS GOSR2 GPR143 GRM4 H3C2 HMOX1 HOXD13 IFT25 IGF2BP3 IL12RB1 IL4R INHBE INPP5B KHDRBS2
KIF1A KRT13 KRT20 LHX6 MAFG MAP3K1 MMP14 MSI1 MT1G NCOA2 NFKBIB NHERF2 NPPB OGA OSGIN1 PIK3CD PRKD3 PRSS16 PSMB1 RAB3IL1 RGS14 ROCK2 RRBP1 SH3BP2 SLC16A3
SLC48A1 SLC7A11 SOX2 SOX5 SP110 SPSB1 SPTLC3 ST3GAL6 TAF9B TASL TFE3 TLX2 TM2D1 TRIB3 TSC22D3 USP34 VAV2 VAX2 WNT1 ZNF227 ZNF268 ZNF79 ZNF93

Decreased expression (96):
AGO1 AKAP12 ANKRD28 AP5S1 APLP1 ATP13A2 BAHCC1 BPHL C14orf93 CALCOCO1 CCDC91 CEBPA CEP97 CRIP1 CSTA CTNNBIP1 CUL9 CYP26A1 CYP2J2 DIP2A DMTN DRC8 DSCAM DUSP8 EPPK1
ETAA1 FAM193B FAM30A FLJ22184 GHR GNAZ GNL3LP1 GTF2A1 GTF2I GUCY1B2 GUSBP3 HIRA HOXC10 HTR1E IL17RB KCTD20 KLHL27 KYAT1 L2HGDH LRP5 MAN2C1 MAPK8 MFAP2 MIS18BP1 MMP9
MON1B MORC3 MYO1F NECTIN2 NFE2L3 NLRX1 NMU NPIPB15 NR1H2 NRGN OSMR PALM PMP22 POLH PTPRU RAB4B RAD54L RAD54L2 RASAL1 RBL1 REEP4 RFTN1 RHOBTB2 ROBO1 RPS6KA4
SCAI SLC35F5 SP140L SPINK4 SUV39H2 TARP TFAP4 TGFB3 TMC5 TOE1 TRPC4AP TSPAN15 USP18 VASH1 WDR76 ZBTB48 ZC3H3 ZFP30 ZNF254 ZNF35 ZNF574
